Gene list: Clustered Ifnγ Cohesin-Controlled Memory GSE150196 3
Species: Homo sapiens
Database: Enrichr library RNAseq Automatic GEO Signatures Human
Study: GSE150196
Set type: genes differentially expressed between conditions of a GEO RNA-seq study

Up-regulated or higher (250):
A2M, ABCC6, ABHD16A, ACP2, ACSL5, ACSS2, ADAR, AKAP12, ALDH3B1, ALPK1, APOL1, APOL2, APOL4, APOL6, ARFGAP3, B2M, BATF2, BCL6, BST2, BTN3A1, BTN3A2, BTN3A3, C1QTNF6, C1R, C1RL,
C1S, C3, C4A, C4B, C5AR2, CA13, CALCOCO2, CAND2, CARINH, CASP1, CASP10, CASP4, CASP7, CBLB, CD274, CD47, CD74, CDKN1A, CFB, CFH, CIITA, CNDP2, COL9A3, CSF1, CTC-479C5.12,
CTSS, CXCL9, CYLD, CYP21A1P, CYP21A2, DDX60, DDX60L, DENND3, DENND4A, DENND5A, DHX58, DNPEP, DRAM1, DTX3L, DYNLT1, ERAP1, ERAP2, FAM111A, FAM167B, FAM8A1, FAS, FBLN5, FN1, GABARAPL1, GBP1,
GBP2, GBP3, GBP4, GBP5, GLDN, GM2A, GPR37, GRIP2, GSTK1, GUK1, H1-0, HAPLN3, HEG1, HELZ2, HERC6, HK2, HLA-A, HLA-B, HLA-C, HLA-DMA, HLA-DMB, HLA-DPA1, HLA-E, HLA-F, ICAM1,
IDO1, IFI16, IFI27, IFI30, IFI35, IFI44, IFI6, IFIH1, IFIT1, IFIT2, IFIT3, IFIT5, IFITM1, IFITM3, IGFBP3, IGFLR1, IL15RA, IL18BP, IL32, IL6, INSIG1, IRF1, IRF2, IRF7, IRF9,
ISG15, ISG20, ITIH4, ITM2B, JAK2, KIAA1217, KREMEN1, LACTB, LAMP3, LAP3, LGALS17A, LGALS3BP, LIMA1, LMO7, LPIN2, LRP10, MCL1, MLKL, MOB3C, MOV10, MR1, MT2A, MTHFR, MTMR9LP, MUC1,
MVP, NEDD9, NLRC5, NMI, NUB1, NUCB1, NUPR1, OAS1, OAS2, OAS3, OASL, OGFR, OPTN, PARD3, PARP10, PARP12, PARP14, PARP9, PCDH7, PHLDB2, PLAAT4, PLEKHH1, PLSCR1, PML, PPP1R12A,
PSMB10, PSMB8, PSMB9, PSME1, PSME2, RAB31, RHBDF2, RHOU, RIGI, RIPK2, RNF114, RNF19B, RPS27L, SAMD9, SAMD9L, SAMHD1, SCPEP1, SECTM1, SEMA3F, SERPING1, SHFL, SHISA5, SLFN5, SMPD1, SNTB2,
SOD2, SP100, SP110, SP140L, SQOR, STAT1, STAT2, SYNPO, TAP1, TAP2, TAPBP, TAPBPL, TCIM, TESK2, TFPI, TGM2, TLR3, TMEM140, TMEM219, TMPRSS3, TMSB10, TNFAIP3, TNFRSF14, TNFSF10, TNFSF9,
TNS1, TP53INP2, TRAFD1, TRANK1, TRIB2, TRIM21, TRIM22, TRIM25, TRIM38, TRIM5, TRIM56, TRIM69, TYMP, UBA7, UBD, UBE2L6, USP18, WARS1, WDR25, XAF1, XRN1, XXBAC-BPG246D15.9, YPEL5, ZC3HAV1, ZNFX1

Down-regulated or lower (250):
HSP90AB1, TFPI2, ACTL8, TNPO1, IGFN1, CAPN2, PTCH1, SH3PXD2B, ANXA8, MTURN, NQO1, CENPV, CABLES1, CAV1, TNFRSF12A, RABEPK, TLE3, CERK, GEMIN5, FABP5, UCK2, SEMA5A, AIMP2, PA2G4, TWNK,
CCN1, OTULINL, CA12, NPM3, EFNA1, TIMCC, CCDC86, GFOD1, EFEMP1, PRNP, RIMS4, COL16A1, TINAGL1, SRPK1, SLC35F2, LDLRAD3, FAM81A, WNT10B, NPM1, TNFRSF10D, CBX2, UNG, HMGA1, TM4SF1, WWC1,
TMEM201, JPT2, POP1, PGAM5, NLN, CCT5, SINHCAF, SFXN4, HDHD5, BCL6B, RPL7L1, NLE1, MYC, SPTBN2, TYRO3, DPH2, SACK1A, WNT5A, FTH1, TTLL12, CPA4, EGFR, HSPA1B, CD83, NAT10,
NID2, MPZL1, KBTBD11, NOP2, CDC25A, MICAL2, MOB3B, LPCAT1, FGG, NOP16, SLC25A19, CAMKK1, BZW2, NUCLEOLIN, THBS1, HSPD1, CMTM4, COTL1, WNT7B, KRT80, COLGALT1, GFPT2, PNP, ENTR1, CAD,
POLR1G, HSPA1A, MCM10, NOP56, SACS, SLC27A4, EBNA1BP2, HPDL, ACTR3B, CHORDC1, LYAR, PABPC4, XPO5, MTCL2, CARD10, PTGS1, SLC29A2, PDCD11, TCOF1, WDR12, TICRR, ST3GAL1, JPT1, IMPDH1, ARHGAP11A,
ADGRA3, TOMM5, HSPA2, PKDCC, CDC45, ADAMTS1, TRIP13, ADAM12, SRI, PFAS, COL12A1, SIGMAR1, TXNDC5, SLC43A3, MTFP1, TIMM8A, NT5DC2, EEIG2, DNAJB1, LRIG1, KRT4, PUS7, NOLC1, GINS2, GOLGA8N,
WDR5, SCARB1, ANXA3, PYGL, RRS1, ALDH1B1, GDF11, POLR1B, TSR1, HMOX1, EPAS1, CTPS1, F2R, FBN2, PPIF, RASL10B, PDE2A, SDC1, MRM1, DDX21, RRP9, KRT10-AS1, MPP3, SRM, MYBBP1A,
HGH1, VDR, CLN6, PRMT1, PKP4, TBC1D4, ETS2, STC2, VDAC1, BRI3BP, PFKFB3, HSPA8, TRIM16, GEMIN4, PRMT3, SNCA, TPM2, CHST11, SDC2, PFKM, MAT2A, KIFC3, CCN3, ADM, PEG10,
CXCR4, BMP6, LPL, RAD54L, PAK1IP1, SLC39A14, ABLIM1, UBTF, SLC7A1, SIPA1L2, IMP4, ABCG2, CYTH3, PAQR5, PLPP2, DKC1, DDIAS, ABCF2, AKR1C2, PAICS, LDHA, MANEAL, IMPDH2, EIF4EBP1, HSPE1,
DCTPP1, SLC29A1, LAMA4, NEK6, NPTX1, ASPNAT, RCC1, TRAP1, TIMP3, B4GALT2, CPNE2, FHL1, AKAP1, PSAT1, RRP1B, UTP20, POLR3K, ODC1, KANK1, MRTO4, FAM216A, SKP2, GNL3, RAB30, WDR77
